Gene list: Clotrimazole-89 mg/kg in Corn Oil-Rat-Liver-1d
Species: Rattus norvegicus
Database: Enrichr library DrugMatrix
Set type: genes differentially expressed in rat or human cells and tissues after a compound
Resource: https://ntp.niehs.nih.gov/drugmatrix/

Up-regulated or higher (255):
Aadac, Abhd14b, Acaa2, Acadm, Acsm2, Acyp1, Adi1, Ahcy, Akr1a1, Alad, Amacr, Ammecr1l, Anpep, Apcs, Apoa1, Apoa2, Apoa5, Apoc1, Apoe, Araf, Arf4, Arg1, Arhgef7, Ascc2, Atp1b1,
Atp5f1d, Atp5pb, Bet1, Bola1, Bri3, Btf3, Btf3l4, C13h1orf115, C5l1, C9, Ca3, Canx, Cd63, Cdc42, Cdc50a, Cdh1, Cdh17, Cdv3l1, Cebpa, Cela1, Cept1, Cert1, CES5, Cideb, Cisd1,
Clpx, Col18a1, Cops9, Cp, Cpt1a, Ctsf, Ctsl, Cul3, Cxxc5, Cyb5a, Cyp1a2, Cyp2c11, Cyp2c6, Cyp2e1, Cyp3a18, Cyp3a23-3a1, Cyp51, Cyp7a1, Dcxr, Ddx27, Ddx6, Decr1, Dhrs11, Dpys, Dram2,
Dusp7, Eef2, Eln, Emc3, Enpp2, Ephx2, Erlin1, Erp29, Esd, F10, F5, Fabp7, Farsb, Fcna, Fdft1, Fetub, Fmo1, Fmo5, Fzd5, Gadd45a, Gadd45gip1, Gamt, Gck, Gjb1, Gk,
Glul, Glyatl2, Golga4, Golga7, Grpel1, Gsr, Gsta2, Gstt3, Hadh, Hectd1, Hhex, Hibadh, Hmg20b, Hoga1, Hprt1, HSD3B, Hspa8, Hspb6, Hspe1, Ibsp, Icam1, Idi1, Igfbp2, Inmt, Jade1,
Jpt2, Kat2b, Kdelr1, Pnp, Klkb1, Kmt2b, Kynu, Lage3, Lamp2, Lamtor1, Larp4b, Lman1, LOC120101643, LOC366772, LOC679725, Lrp1, Lrp11, Lsr, Macroh2a1, Marchf6, Mfsd2a, Mpc1, Mpnd, Mrpl14, Mrpl16,
Mrps33, Msmo1, Mtarc1, Ncln, Ndufa5, Ndufb11, Nlrp6, Nme1, Nme3, Npc2, Nrep, Osgep, Pabir1, Pacsin3, Papss2, Pbld1, Pccb, Pdcd2, Pfdn1, Pgam1, Pggt1b, Pigr, Pkdcc, Plg, Plpp3,
Polr2i, Popdc2, Ppp1ca, Psma1, Psma4, Psma6, Psmb4, Psmb7, Psmd3, Psmd4, Psmd9, Pxmp4, Rab5if, Rarres2, Rbis, Rbp1, Rdh16, Rdh5, Retsat, RGD1565157, Rmnd5a, Rnd2, Rnls, Rock2, Rpl23,
Rps19, Rps20, Rps8, Rraga, Rreb1, Sar1b, Sc5d, Sec11a, Selenof, Selenow, Serpina10, Serpina3c, Serpind1, Sert1, Slc19a2, Slc22a1, Smad5, Snrpb, Snx3, Srd5a2, St3gal6, Stap2, Stbd1, Stmp1, Stt3b,
Sub1, Sult1e1, Syvn1, Tagln, Tbca, Tjp1, Tmem176a, Tmem205, Tmem256, Tmt1a, Tns1, Tob2, Tram1, Trappc1, Trir, Tsku, Tuba1b, Txn1, Tyrobp, Ube2r2, Ugdh, Urah, Usp5, Vdac3, Vps29,
Wbp2, Xylb, Yipf1, Ypel3, Zfand6

Down-regulated or lower (345):
Pgrmc1 Acat1 Isca2 Ndufa3 Ctsc Rpl32 Glod5 Khk Ndufs7 Cxcl12 Cfi Rida Insig2 Ppp2ca Plac8 Paxx Haao Nr1h4 Cpb2 Slc38a3 Yars1 Pdia5 Nupr1 Mat1a Ip6k1
Mrps30 Fth1 Cavin3 Pklr Aifm1 Mgat2 Gldc Snw1 Ddc Csad Cycs Aldh3a2 Eif3g Kcna2 Cops6 Tln2 RT1-DMb Gnb1 Trap1 Ccdc47 Slc25a30 RGD1561181 Rheb Tat Hao2
Nr1h3 Ltap1 Serf2 Atp5mc3 Rdh7 Depp1 Psmd2 Dapk1 Acad8 Map2k5 Minpp1 Gfm1 Fabp1 Grhpr Rpl39 Gc Etfb Dlat Tnf Osgin1 Mgat4b Tmed7 Bsg Rps3a Abcb11
Hmgn1 Slc26a8 Dus1l Uso1 Sult1a1 G6pc1 Orm1 Use1 Urod Nedd4l Lrpprc Akr1d1 Pitpnb Dnajc15 Gstm1 Fgf9 Acads Rps6 Gcgr Nit2 Ppcs Napa Dstn Tollip Rnpep
LOC685548 Slc16a1 Macrod1 Abat Phlda3 Vps51 Gbe1 C4bpa Sts Rbm8a Sec22b Ttc13 Sdhb Prodh2 Ola1 Dmgdh Abca8a Fahd2a Mogs Acaa1b Ppp4r3a Fgb Pon1 As3mt Ndufb8
Cdo1 Slc25a25 Mrps23 Rnase4 Acly Tspan12 Nlgn2 Nudt4 Pacc1 Pah Echdc1 Ppp1r3c Timm10 Mgst1 Rps15 Sdcbp Zfp36l1 Dpp4 Suclg1 Enpp3 G0s2 Rpl18 Nnt Ldha Tacr1
Clec4a3 Pgk1 Psme1 Serping1 Nme2 Cand1 Pdia4 Ugp2 Pmpca Srsf5 Tm4sf4 Fasn Eif4a1 Mrps5 Acox2 Gusb Rack1 Acadvl Csrp1 Shmt2 Mtch2 Txnip Selenop Sult2a1 Hadhb
Hp LOC302085 Sptbn1 Perp Tmem254 Gnmt Kdelr2 Uqcrc2 Gucy1b2 C1qa Sod2 Adtrp Pex13 Fah Insyn1 Itih3 Abi1 Rpl10 Fbxw5 Gls2 Tsc22d1 Fh Me1 Serpina3n Dpm2
Phb2 Dars1 Calm2 Hrg Ghdc Pemt Slc37a4 Aadat Dusp2 Nedd8 Slc27a2 Cyp2f4 Pecr Cpn1 Nfe2l2 Ces1c Rpl6 Hsd17b12 Tmed2 Ugt2b15 Ivd Spp2 Immt Atp5f1c Lypla1
Adh1c Ndufv2 Rpl10a Wsb2 RGD1564906 Rpsa Hspa5 Bckdhb Asic3 Gne Ldhal1 Dynlt3 Ces1e Npm1 Ndufb7 Cd302 Taldo1 Vtn Acy1 Ccl6 Eci3 Atp5po Ubqln1 C3 Mrfap1
Furin Pfdn5 Pon2 Zdhhc16 Hacl1 Lamp1 Slpi Cmbl Katnbl1 C4bpb Eef1b2 Kmo Faap24 Cyp4f6 Eif5 Acsl1 Manf Sdc2 Kank1 Pnpt1 Cad Cd74 Inhbe Alb Hsd17b6
Pgap6 Vamp4 RT1-Da Cth Comt Baat Rnaset2 Lcat Pck1 Slc25a3 Tmed9 Tmbim6 Srd5a1 Gclc Hsd17b2 Hsd17b10 Nt5e Sparc Serpini2 Zfp260 Hnrnpm Aif1 Serpina3m Myd88 Txndc12
Capn15 Hmga2 Rai14 Akr1c14 Fads1 Sdf4 Crem Tpt1 Adora3 Stmn1 Pdia3 Abcb6 Acadl Serp1 Atp5mf Itih4 Tm9sf2 Sars1 Etf1 Aox1 Acox1 Cox5a Gnpnat1 Puf60 Rab38
Mst1 Stac3 P4hb Rrp7a Rps11 Fbp1 Avpr1a Rps17 Slc6a13 Slc25a10 Acsl4 Cox7b Akr1c3 Otc Crot Ftcd Rbbp7 Cyp2c22 Azgp1 Prph
